Experiment: MYC KD HUMAN GSE54872 CREEDSID GENE 1311 UP
Species: Homo sapiens
Database: ChEA3 benchmark signatures
Content: genes that go up after a single transcription factor is knocked out, knocked down or overexpressed (GEO study)

Genes (302):
H3C14, ART1, LGR6, MYO7B, SAMD9, LAMP3, ZNF385D, HVCN1, CEACAM6, HPR, DYNLRB2, CYTIP, BANK1, PPM1L, AKR1B10, KLK10, KCNE1, PLXDC2, RFPL3, BIRC3, RBMY2EP, BLID, TMC1, AQP3, TMPRSS15,
MILR1, BTC, SPI1, DAPL1, MX1, SUSD2, BBOX1, KIF12, RHOBTB2, BAIAP3, WTAPP1, SYNPO2L, TAS2R8, RAET1K, NUP210L, IFNE, LYG2, FAM223B, ASMT, OR1C1, ANKRD35, IGSF23, SERPINB3, GZMK, BPIFC,
GNGT1, MAP3K7CL, LIFR-AS1, PDZK1, EN1, MIR503HG, KATNAL2, FLVCR2, KLK8, KRT23, HLA-F, NTS, CCDC87, PDZD2, HLA-DRB6, PDE6A, PECAM1, SERPINB7, BPIFB3, IFT70A, THBD, AGR2, ANXA10, S1PR3, COL8A1,
TNFSF10, ACKR4, CCDC85A, CYP1B1, RTP4, SFRP1, KLRC2, IFIT3, TPRXL, GNRHR2, ARHGAP25, MGP, ROPN1B, C1QTNF9B, IFIT2, CLIC3, SSMEM1, ARHGAP31, ZFP2, SDR9C7, CD163, CLCN5, HOGA1, FAP, TCN1,
DDO, PCDHB14, REM1, NFASC, CLDN2, DKK1, TAS2R39, EYS, H2BC12, PTH, PER3, LINC00161, SEPTIN1, SIGLEC8, ECM1, SLC47A2, KL, NMRAL2P, MPP4, DES, NLRP9, ZSWIM5, CYP3A4, SPINK5, SULT1C4,
MMP10, TPRG1, FMOD, ADGRF2P, CYP3A7, DBIL5P2, VAV3, CNBD1, TBX4, PLPPR4, KRT1, FAM167A, C1S, RAD9B, CLDN8, HCG23, PCDHB4, MRGPRX1, SAMD9L, BTN3A3, ZFP30, PER2, TMPRSS11E, ADGRE3, ZNF827,
VTCN1, MME, PCDHGB6, CLDN17, MAP2, VSNL1, KLK5, DMRT1, SERPINB13, ITLN1, UCP2, HMMR-AS1, WFDC12, SLC3A1, PROC, NID2, GLUL, TACSTD2, MLIP, EXD3, SH3TC2, MROH2B, PRTFDC1, FBXO39, WHAMMP3,
HTR1E, OCLM, CCL2, RIPOR2, TRIM3, KCNQ4, NNMT, SPRR2D, OR5AK2, CCL5, LINC01015, PRB1, CCDC116, GBP1, PAMR1, PURPL, CMPK2, SVOP, FAM47A, HCG26, APOD, CCDC121, VN1R1, CMKLR2, CCKAR,
SHISA3, OR7A10, ALLC, UGT1A6, MYO3A, FLRT3, ADRB2, IGFBP7, CLECL1, CARD18, CMA1, OGN, ABCC11, SELENOP, SLC26A3, MMP7, XAF1, CYP4B1, LINC00479, TIGIT, LINC00589, HP, MS4A6E, ETNK2, LNX1,
ALB, LPAR6, SLCO1B3, FRAT1, ARMC12, UGT1A8, CETN1, BAGE4, ARHGDIB, IFIT1, OR4K1, AKAP14, KIF25, ZNF587B, TRIM6, TAS2R7, KRT77, GJA8, SAMSN1, RSAD2, ADH4, TENM2, MICOS10P1, SERPINB4, SHC2,
CDH5, ABCA6, MMP13, CLDN1, RHBDL3, OVCH1-AS1, SLC6A14, HSD11B1, FGFBP1, VGLL1, SYT10, PGLYRP4, TRGV7, OR10R2, HLF, CXCL11, TMEM71, SPANXA1, DSG4, TREM2, SERPINC1, ACE2, XG, CLCA2, KLK7,
C1R, PYHIN1, ATP8A2, BEAN1, ACKR3, TRIM22, GBP3, NOX5, TMEM255A, LINC00886, LRRTM2, KRTAP4-6, SLC45A1, KRT6B, SPTSSB, GCNT4, UPK3A, KCNA6, GAL3ST1, CIART, FAM78B, SPRR2C, OR2J2, CROT, RAP2C-AS1,
S100A7A, BIRC8
